CRCGN014_HEPG2_3H:J13
Homo sapiens, Harmonizome dataset Carcinogenome Chemical Perturbation Carcinogenicity Signatures

cyclosporin-a 19.96 um perturbation at 3 h in HEPG2 (Carcinogenome)

Set type: small molecule perturbation
Association: gene-small molecule perturbation associations by differential expression of gene following small molecule perturbation
Measurement: gene expression by L1000 assay

Increased expression (52):
DDIT4, CIAO3, CYCS, LPAR2, LCN2, HYOU1, CXCL2, CCNF, RPL39L, SATB1, INPP4B, TRIB3, MLLT11, CLPX, HOOK2, PLSCR3, PRKCQ, ZNF430, TIMM22, MYC, MTHFD2, NOSIP, GOLT1B, SLC35C1, HERC6,
CCDC90B, PLIN3, NOL3, SCRN1, GSTZ1, SLC35B1, SPTAN1, SGCB, TIAM1, HPRT1, EIF4EBP1, OSMR, GFPT1, LOC128125814, ZNF446, AARS1, IGHMBP2, BCAT1, UFM1, PCK2, CLBA1, HSD17B7, EGR1, SRC, TAOK1,
PUS7L, NFKBIA

Decreased expression (35):
FASTKD5 SPAG4 MAPK13 CDC20 DNMT1 CCNB1 IARS2 GDF15 SNX6 FGFR4 TLCD3A DSG2 OXA1L KDM3A TLR4 IDH1 BNIP3L LDHD GNAS RGS2 ELAC2 CCNH ERC2 IFT70A GFI1B
ZBED1 SERPINI1 SSX1 SSX4B TRIM58 GCHFR DUS1L SSX2 ESRP2 PIK3R4
